Gene set: CRCGN017_MCF10A.TP53.M_24H:D22
Species: Homo sapiens
Database: Harmonizome dataset Carcinogenome Chemical Perturbation Carcinogenicity Signatures
Description: 3,3'-dimethoxybenzidine.2hcl 96.28 um perturbation at 24 h in MCF10A.TP53.M (Carcinogenome)
Set type: small molecule perturbation
Association: gene-small molecule perturbation associations by differential expression of gene following small molecule perturbation
Measurement: gene expression by L1000 assay

Increased expression (119):
AGR2 ADO WFS1 LGMN SPAG4 C2CD2 PPOX USP7 ALDOC ADAM10 STXBP1 ALDH3B1 ZBED5 INSIG1 MAN2B2 TSPAN8 SLC2A6 CNIH3 CARS2 NARS1 PDGFA BIRC7 NBPF3 PRAF2 NUCB2
ATP5IF1 VAT1 GPER1 S100A4 SLC26A2 APPL2 NDUFB1 PCDHGA5 LAMA2 NRDC PRX MYL5 MOAP1 RAB3A SPATA2L LRRC37A3 ANKRD27 FZD7 MOXD1 TXNRD1 TRIM36 CPZ OCEL1 CHL1 CEMIP2
ZNF451 CDC16 DNAH9 SLC25A13 TMEM80 DHRS2 MAP2K5 B3GAT3 CALU PCCA SYNRG MAP1LC3C OSBPL9 PCYOX1L PPM1H LIG4 TMEM231 QSOX1 GLRX TMC5 TUBG2 GOLGA3 KCTD7 TMEM255A DYRK3
TUG1 P4HA2 JMJD1C CD46 NRBF2 LAGE3 S100A3 SCCPDH CES1 ACSBG1 NEK9 SMAD2 PLA2G15 MLPH ASAP1 GAA ST6GALNAC4 IL20RA CDH22 SLC50A1 SLC18A2 GSAP PSEN2 DMAC2L CCDC6
MOSPD1 TMEM187 CDPF1 GNA12 SEC31A AAMDC FOXJ1 ARF4 IRGQ ADAM28 OR10H1 PGC CZIB GNPAT GARRE1 CGB8 MFSD6 PDIA2 SYNE3

Decreased expression (127):
KRT14 HMG20B PGAM4 LAP3 TLK2 ARPP19 ADRB2 SLC25A28 TACO1 KIF11 KCNK5 IGSF3 IFIT3 CXCL9 TNFRSF4 PLP2 BRD7 S100A1 IFIT5 NAA60 ADRM1 ADAMTS3 IFIT1 OAS2 FOXE1
MAP3K14 CRYBG1 TK1 OASL CXCL11 ZGPAT IFIT2 XKR8 MMP9 ANO3 CEP55 GINS3 AFM GPR87 LAG3 SLC17A1 RPA3 MCTP2 KIF20A RYR1 HPD NAGPA HERC6 SLC17A3 RNF128
HSPA1A CIAPIN1 LMNB1 SASH1 NINJ1 PLEKHA1 KCNJ15 IDO1 PYDC1 MMP13 BSPRY SARS2 CHAD PSMC5 DSG3 EHHADH RAP2C MT1G NRGN SECTM1 RNF19B IL12RB2 FGFBP1 LY6E FAM50B
HERC5 SLC12A1 SLC6A12 TLE5 SDHD AIM2 CCNB2 GPR171 LIME1 MRPL4 DYSF CCNC MT1X RSAD2 TKT PRRX2 IFI44 PPP1R1A BHMT BCL7C GPR6 STAT4 C1QB BCL2L14 SHMT1
TNFSF10 MGAT4C CAMTA1 FSCN3 FUT6 CANT1 HHEX PRKCG CLDN8 HAO2 CCL19 BRME1 HTN3 CBR3 CCDC198 BIRC5 ALDH8A1 YJU2 FOXM1 SLC68A1 PERP EDN1 CLCNKB STK26 MRPL46
UGT8 SYNE2
